Organism: Homo sapiens
Source: Enrichr library Gene Perturbations from GEO
Set type: genes differentially expressed after knockdown, knockout, mutation or overexpression of the named gene
Resource: http://www.ncbi.nlm.nih.gov/geo/

Up-regulated or higher (314):
EFEMP1, OAZ1, S100A11, S100A10, RPS17, TALDO1, TRAM1, POLR2G, OST4, RPL19, MZT2A, RPS4X, LASP1, RPS8, UBA52, MSN, SERPINE1, SAT1, LGALS1, RPL15, SHLD2, SRGN, CALM2, MT-CO2, RBX1,
CD24, CLIC1, C12orf75, OSTC, S100A6, SOD1, RAC1, RPS9, GLUD1, ANLN, NQO1, RPL22L1, FKBP1A, BASP1, ADAM9, NBPF9, TXN, AMOTL2, ASAP2, MORF4L2, TYMS, KRT18, PRKAG2, DKK1, RND3,
C19orf33, PRC1, IGFBP3, RPL23A, CAV1, CBX1, NEDD8, COL8A1, TAX1BP3, NPC2, DEGS1, SNHG29, DUSP23, CYTOR, COTL1, TUFT1, PYGL, NDUFA1, AIDA, ANXA3, FBN2, RPL28, FDPS, HMGN3, PPIA,
ATF4, NANS, HINT1, ARPC2, SEC11A, PSME1, RPL36A, FAM114A1, PSMA1, PSAP, MGST3, CTSB, SGK1, TPD52L2, MAGED1, TMSB10, DUSP1, CAPG, SEC61G, GAS5, NNMT, CAP1, ABCB10, PON2, CAVIN1,
NBPF15, ABLIM3, TAGLN2, ITGB2, ARPC3, RTN4, SSR2, OPN3, DSTN, LDHA, MYL12B, SEPTIN10, MORF4L1, SUMO3, TIMP2, TUBB3, MORF4, ZNF185, TCEAL9, FLNB, PRDX1, MARCKS, SEC31B, KRT7, PPIB,
CYB5R3, TSPO, THBS1, NBPF11, RPL24, ANXA2P2, YWHAB, PPDPF, CLIC4, CKS1B, PFN1, TMSB4X, ANXA5, SDC4, SLC38A2, ANXA2, CD59, RPL30, EPS8, TUBB6, DPM1, RPS3, RPL12, SLC25A1, MT1G,
ACAT2, RPS12, MRPL33, CYP51A1, DDAH1, MT1X, RPS20, LIMA1, KRT81, ACTN1, PAM, FAM167A, RPL26L1, CUTA, UAP1, CCL20, ARL6IP1, RPS25, FADS3, ALCAM, EZR, TRNP1, CCN1, FRMD6, SEC13,
PPP2CB, TUBA1A, RRAGA, PALM2AKAP2, RPS18, FLNA, COL12A1, MGLL, ACTG1, TMBIM6, KRT8, IGFBP6, NAP1L1, RPSA, CNN3, SFTA1P, LIMCH1, RPS27L, PALS1, SEC23A, ACTB, SSR3, EMP1, LBR, IDI1,
F3, AKR1B1, BANF1, RPL9, HMGN1, HACD2, ARPC5, GPX1, EIF6, LY6K, FLII, ACTN4, ZFAS1, PFDN5, PLOD2, CLTB, UBL5, FDFT1, TMEM256, P4HB, RPL10, CCN2, FZD6, NBPF14, FN1,
DBI, SEM1, TJP1, SLC25A3, CAPNS1, GLUD2, TMBIM1, FTH1, RAP1B, ATP5MC2, RPL36AL, IFITM2, YWHAQ, SELENOS, TCEAL3, RPN2, CTNNAL1, ARF4, AXL, TUBA1C, SLC44A2, TXNRD1, SNX6, MT-CO1, YWHAZ,
GPRC5A, ELOB, IGFBP7, COX6C, RPLP0P6, DDX5, HNRNPA1, MT1F, PLD5, UBE2E3, PTTG1IP, FHL2, HSPA5, NEDD4, COXFA4, PDLIM1, RPS19, CD151, DYNLT1, CRIM1, NME1-NME2, SBDS, FSTL1, MYL6, TPM1,
COPB1, BIRC2, RPL36, RPL3, DHCR24, IL18, GNAS, SNHG19, PROS1, PLK2, C3, PSMA7, SMS, CD63, RABAC1, LPIN1, PEA15, CSRP1, TMEM258, PLAC8, ITGB1, GNG12, SNAPC1, LOC100505584, ANXA1,
ARHGAP29, HEXB, POLR2L, TP53I3, LAPTM4A, GPX4, HNRNPA1P10, CYSTM1, DPYSL2, ROMO1, MYADM, TCEAL4, PRDX6, CYBRD1

Down-regulated or lower (286):
HSPA4, NOA1, SERF2, ERH, NDUFS3, ATP6V1F, AKR1C1, S100A16, HSPH1, SFRP1, PITPNB, CLCA2, EIF4B, SLC38A1, PFDN2, MAPKAPK3, PTPRO, LSM1, MRPL36, SERPINB5, CSTA, SRRM1, NUCLEOLIN, ADIPOR1, H4C3,
ISCU, MT-CO3, PPM1G, CDH3, NDUFB5, HSPE1, IARS1, MIR1244-3, POLR2E, HSP90AB1, CEBPB, LDHB, CDC25B, RPL7A, TPI1, C6orf62, TUBA4A, HK1, NUCKS1, NET1, CDK4, KPNB1, LOC100505937, CD70, KRT5,
MCM2, SPCS1, NDUFB10, FABP5, YWHAE, COX5A, ADORA2B, PPP1CB, UQCRH, EEF2, HSPD1, DYNLL1, LAMB3, AVPI1, IRF6, STIP1, EIF3E, PNP, BOLA2, EPRS1, RPL11, CIAO2A, GOT2, CHCHD3, S100A2,
PTMAP5, NDUFB9, DRG1, ATP6V1A, MT-ND3, LTAP1, ANP32B, SYT8, OXA1L, MT-ND4, AK4, KRT17, LOC728825, HNRNPK, LAD1, CYC1, ARF6, TUFM, HSPA8, TRIM28, KRT6C, SLC25A39, EIF3K, PTDSS1, CTSL,
MRPS24, CA2, IRX3, UCK2, CHCHD4, FTL, MLF2, NDUFAB1, RPL34, MRPL42, HOXA5, IMP3, EIF4A1, IFI16, PSAT1, DSP, ATP6V0B, SNRPD3, MED24, AARS1, SLC25A5, RPL38, EPCAM, BZW2, MEST,
HMGA1, SLC43A3, PRPF40A, MT1HL1, FBL, INAVA, SLPI, GOT1, RPS11, DSG3, HNRNPA3, MAL2, DHX15, PPIF, IMPDH2, SRM, LOC440983, DDX21, PLEK2, EIF2S3, TOMM22, UQCRQ, ATP5F1B, ATP5PB, TXNDC17,
ITGA6, MRPL3, MCL1, MYO1B, DDX39A, IFNGR2, NACA4P, HACD3, HNRNPH1, CCT2, YBX3, RPS14P3, MIF, ANP32E, EIF4H, TMA7, RACK1, DANCR, KRT6B, ENO1, TRIB3, RBBP8, DHRS3, EIF3D, KRT6A,
ANXA8, RPL13AP6, SLC20A1, IER3, RO60, ATP5F1C, CHCHD10, MGST2, TOB1, ALDH3A2, AHSA1, KARS1, ATP5PF, RCC1, SLC3A2, HIGD2A, FSCN1, PLK1, ALG3, DNAJA3, OR7E104P, SLC26A2, CHCHD2, FAM162A, TCP1,
JTB, PFKM, RAB5IF, ADAM15, PTP4A1, PHB2, HSPB1, TPD52L1, CCT3, WDR12, HNRNPAB, RCC2, HAX1, CKMT1A, MT1E, MAD2L1, CANX, LARP1, SF3B5, AKR1C3, PSMD11, GTF3A, DCAF6, DDR1, CMSS1,
PERP, THOC3, SERBP1, ETF1, CYCS, S100A14, RANBP1, LOC100507328, SLC7A5, RNPS1, LYAR, COA6, LYPLA1, FGFBP1, MRPL34, LINC00520, EIF3CL, TTLL12, TKT, MAPK6, UQCRFS1, TGFBI, MT-ATP6, TIMP1, ZMPSTE24,
SET, UBE2S, PTTG1, NFKBIA, IRF2BPL, PTGES, GSTP1, TIMP3, FKBP5, MYC, HDGF, SFN, MKNK2, KRT14, MRPL18, SNHG16, RPL17, STARD7, NAXE, CCDC51, RPL37A, DCTPP1, CERS2, AP3S1, GPI,
NHP2, SDC1, EIF5A, NONO, CD82, CA12, HTRA1, RAC2, UBE2M, TRIM29, MT-ND2

Gene list: YY1AP1 OE human GSE10196 sample 59
Study: GSE10196
